Organism: Homo sapiens
Source: Harmonizome dataset LINCS L1000 CMAP Signatures of Differentially Expressed Genes for Small Molecules
Set type: small molecule perturbation
Association: gene-small molecule associations by differential expression of gene following small molecule perturbation
Measurement: gene expression by L1000 assay

Increased expression (42):
- 1060P11.3
- AGR2 (anterior gradient 2, protein disulphide isomerase family member)
- ASPN (asporin)
- CD55 (CD55 molecule (Cromer blood group))
- CD9 (CD9 molecule)
- CDH1 (cadherin 1)
- CELF2 (CUGBP Elav-like family member 2)
- DDX3Y (DEAD-box helicase 3 Y-linked)
- EFEMP1 (EGF-like fibulin extracellular matrix protein 1)
- EFNA1 (ephrin A1)
- EIF1AY (eukaryotic translation initiation factor 1A Y-linked)
- GOLM1 (golgi membrane protein 1)
- GREM1 (gremlin 1, DAN family BMP antagonist)
- H2BC21 (H2B clustered histone 21)
- H4C3 (H4 clustered histone 3)
- HLA-DQA1 (major histocompatibility complex, class II, DQ alpha 1)
- IFI16 (interferon gamma inducible protein 16)
- KDM5D (lysine demethylase 5D)
- KLF6 (KLF transcription factor 6)
- LDLR (low density lipoprotein receptor)
- MACROH2A1 (macroH2A.1 histone)
- MAN2A1 (mannosidase alpha class 2A member 1)
- MTUS1 (microtubule associated scaffold protein 1)
- MYC (MYC proto-oncogene, bHLH transcription factor)
- NFIB (nuclear factor I B)
- NRIP1 (nuclear receptor interacting protein 1)
- PHYH (phytanoyl-CoA 2-hydroxylase)
- QKI (QKI, KH domain containing RNA binding)
- RPS4Y1 (ribosomal protein S4 Y-linked 1)
- RRP12 (ribosomal RNA processing 12 homolog)
- SC5D (sterol-C5-desaturase)
- SRPX (sushi repeat containing protein X-linked)
- ST3GAL5 (ST3 beta-galactoside alpha-2,3-sialyltransferase 5)
- TFAP2B (transcription factor AP-2 beta)
- TRIM2 (tripartite motif containing 2)
- TSC22D2 (TSC22 domain family member 2)
- TSPAN3 (tetraspanin 3)
- TTC3 (tetratricopeptide repeat domain 3)
- TUBB2A (tubulin beta 2A class IIa)
- TXNIP (thioredoxin interacting protein)
- YBX3 (Y-box binding protein 3)
- YPEL5 (yippee like 5)

Decreased expression (47):
FADS2 POLR2I TIMM17B AGT SLPI KCNK3 GRWD1 ATF5 FCER1A TNFAIP6 CLEC5A CHI3L1 SLC25A14 RAB5IF PGAM1 CD58 PTGER4 PSMD8 LPAR6 GAL TENT5A SLC16A3 C6orf62 LOC100505650 COTL1
CCDC86 AKR1C3 CSTA CXCL3 XIST IER3 PRPF4 CA12 PTGDS CREG1 NIBAN1 CD24 GPI S100A8 EIF1AX SERPINA1 HK2 TFRC VEGFA CA2 G0S2 IFI30

Set: BRD-A25736793_everolimus_MCF7_24_h_3.33_um
